Gene set: paclitaxel 36314 human GSE12791 sample 3238
Species: Homo sapiens
Database: Enrichr library Drug Perturbations from GEO
Study: GSE12791
Set type: genes differentially expressed after treatment with a drug or compound
Resource: http://www.ncbi.nlm.nih.gov/geo/

Up-regulated or higher (191):
ACTB ACTN1 ADAR ADGRF5 ANP32B ANXA1 ANXA2 AP2B1 AP2M1 APIP APLP2 ASAP2 ATF4 ATP2B1 AXL B2M BAG6 BTN3A1 CALM2 CALR CANX CAPN2 CAPZA1 CCN1 CDC25B
CDC42SE1 CDIPT CEPT1 CERS2 CKS2 CLTC CNN3 COPG1 COX6C CPNE3 CREB3L2 CS CSDE1 CTNNB1 DDAH1 DNAJC7 DPYSL2 DYNC1H1 EEF1A1 EEF1A1P9 EIF2S3 EIF3L EIF4A1 EIF4G1 EIF4G2
ENPP1 F3 FAM114A1 FAM120A FAM171A1 FKBP9 FN1 FOLR1 FTH1P5 GAPDH H2BC12L H2BC5 HEG1 HIF1A HLA-A HLA-B HLA-C HMGN2 HNRNPA1 HNRNPA1P10 HSP90AA1 HSP90AB1 HUWE1 IARS1 IGFBP4
IMMT IQGAP1 ITGA2 ITGA6 KIF20B LAMC1 LBR LDHA LGALS1 LGALS3BP LOC100505584 LRRC59 MACF1 MAT2B MCM6 MIR1244-3 MRPS10 MT1H MT1HL1 MYH9 NARS1 NBPF10 NBPF14 NBPF15 NCKAP1
NCSTN NOMO2 NOTCH2 NPM1 PABPC1 PABPC3 PALM2AKAP2 PAM PARP4 PDIA3 PDIA4 PHB2 PKM PLAU PLP2 POLR2B POLR2F PPIA PRPF8 PSMD7 PTGES3 PTTG1IP RAB8A RAD23A RBPJ
RCN1 RHOA RLIM RND3 RPA1 RPL21 RPL23A RPL30 RPL32 RPL36A RPL4 RPL41 RPS11 RPS13 RPS17 RPS18 RPS23 RPS27 RPS29 RTN3 S100A11 S100A6 SCG2 SDC4 SEC31A
SET SH3BP4 SLC20A1 SLC7A5 SMURF2 SPRY2 SPTBN1 SRSF5 STAU1 STEAP3 STT3A SUZ12 TAF7 TAPBP TCEA1 TFRC THBS1 TKT TM9SF2 TMA7 TMEM123 TMSB10 TMSB4X TNFRSF21 TNFSF10
TPX2 TRAM2 TUBA1C TUBB TXNIP UBA1 UBB UBC UBE4A USP9X VCL VIM VPS35 XRCC5 YBX1 ZC3H4

Down-regulated or lower (409):
ACTR3, ADAM9, ADSL, ALDH2, ANXA2P2, AP2S1, APH1A, APP, ARF1, ARF4, ARFGAP3, ARHGAP29, ARPC2, ARPC3, ATP5F1C, ATP5F1E, ATP5IF1, ATP5MC3, ATP5ME, ATP5MF, ATP5MG, ATP5PB, ATP5PD, ATP5PF, ATP6V1G1,
AURKAIP1, BANF1, BASP1, BEX3, BLVRB, BMP4, BNIP3L, BSG, BST2, BTF3, C11orf58, CAP1, CAPG, CAV1, CCN2, CCT2, CCT5, CD58, CD63, CD99, CDK1, CDKN3, CETN3, CFL1, CHCHD2,
CIAO2B, CKS1B, CLIC1, CMTM6, CNBP, CNIH1, COX5A, COX6A1, COX7A2, COX7C, CREG1, CSNK2B, CST3, CST7, CSTB, CTCFL, CYB5R3, CYC1, CYCS, DAD1, DDOST, DDX39A, DECR1, DEGS1, DEK,
DENR, DPYD, DSTN, DUSP4, DUT, DYNC1I2, DYNLL1, DYNLRB1, DYNLT1, ECHDC3, ECI2, EIF1B, EIF3I, EIF3M, EIF4A2, EIF6, ELOB, EMC7, EMP3, ENO1, ENY2, EPHX1, ERH, ERP29, FAM3C,
FBL, FDPS, FIS1, FKBP3, FTL, FZD2, G0S2, GABARAP, GCSHP5, GET1, GHITM, GMFB, GMNN, GNB1, GNG10, GNG11, GNG5, GOLPH3, GPX1, GSTO1, GSTP1, GTF2H3, H1-2, H2AC19, H2AC6,
H2AZ1, H2BC6, H2BC7, H3P6, HAT1, HEXB, HINT1, HLA-DRB1, HLA-DRB5, HLA-F, HMGN1, HMGN3, HNRNPAB, HNRNPK, HPCAL1, HSP90B1, HSPA14, HSPA5, HSPA8, HSPB1, HSPD1, IER3, IFI27, IFITM2, IFITM3,
IGFBP7, ILF2, ISCU, ISG15, ITM2B, JTB, LAMP2, LAMTOR5, LAP3, LAPTM4A, LAPTM4B, LDHB, LGALS3, LOC100507328, LOC728825, LSM2, LSM3, LSM4, MAD2L1, MANF, MCTS1, MELK, METTL5, MGST3, MIF,
MORF4L1, MPC2, MRPL3, MRPL49, MRPS33, MT1E, MT1X, MT2A, MTCH1, MYL12B, NACA, NACA4P, NAE1, NANS, NAP1L1, NBPF20, NCOA4, NDUFA13, NDUFA6, NDUFAB1, NDUFB1, NDUFB2, NDUFB3, NDUFB4, NDUFB5,
NDUFC1, NDUFC2, NDUFS8, NEK7, NFKBIA, NGRN, NME1, NME1-NME2, NNMT, NOL7, NOP10, NPC2, NPTN, OAT, OAZ1, PARK7, PBK, PCLAF, PCNA, PCNP, PDHB, PDP1, PFDN2, PITPNB, PLAAT3,
PLAC8, PLAT, PLIN3, PMAIP1, PMPCB, PODXL, POLD2, POLR2E, POLR2G, POLR2I, POLR2L, POMP, PPA1, PPIB, PRC1, PRDX4, PRMT1, PRNP, PRR11, PSMA3, PSMA4, PSMA5, PSMA7, PSMB1, PSMB3,
PSMB5, PSMB7, PSMB9, PSMC6, PSMD6, PSMD8, PSME1, PSME2, PSMG2, PTMA, PTMAP5, PTP4A2, PTS, RAB11A, RAB5C, RAD21, RAP1A, RBM4, RCN2, REEP5, RHOC, RPA3, RPL10, RPL11, RPL13A,
RPL13AP6, RPL15, RPL18, RPL18AP3, RPL22, RPL23, RPL24, RPL26L1, RPL27, RPL27A, RPL28, RPL29, RPL3, RPL34, RPL35A, RPL36, RPL36AL, RPL37A, RPL39, RPL7A, RPL8, RPL9, RPLP0, RPLP1, RPLP2,
RPS12, RPS14, RPS14P3, RPS15, RPS19, RPS2, RPS25, RPS26, RPS27A, RPS4X, RPS7, RPS8, RPS9, RPSA, RSL24D1, RTF2, RTN4, RTRAF, S100A10, S100A2, S100A4, SAA2, SARS1, SDCBP, SDHC,
SEC31B, SEC61B, SELENOF, SEPTIN10, SERPINB6, SF3B5, SH3BGRL3, SLC25A3, SLC25A32, SLC25A5, SLC25A6, SNRPB, SNRPB2, SNRPC, SNRPD2, SNRPD3, SNRPE, SNRPF, SNRPG, SNU13, SPCS1, SRP9, SRSF9, SSR2, STOML2,
SUB1, SUMO2, TAF10, TAF15, TAGLN2, TALDO1, TBCA, TCEAL9, TECR, TFPI2, TIMM8B, TIMP1, TMBIM4, TMBIM6, TMED5, TMED7, TMED9, TMEM147, TMEM14A, TMEM14B, TMEM158, TMEM230, TMX1, TNFRSF12A, TOMM20,
TOMM6, TPT1, TRA2B, TRMT112, TRMT5, TSPO, TUBA4A, TUBB3, TUBB4B, TYMS, UBA2, UBA52, UBE2C, UBE2E1, UBE2S, UBL5, UCHL3, UNC50, UQCR10, UQCRFS1, UQCRQ, USP11, UTP11, VAPA, VBP1,
VDAC1, VPS26A, VTI1B, XAGE1B, YIPF5, YWHAB, YWHAQ, ZNF706, ZWINT
